GSE145311 1 V 2 GLUTATHIONE MOUSE
Mus musculus, Enrichr library RummaGEO DrugPerturbations 2025

Study: GSE145311
Set type: genes differentially expressed after treatment with a drug or compound
Resource: https://rummageo.com/

Up-regulated or higher (831):
4833439L19Rik, Abcd3, Abce1, Abhd12, Acot9, Acp1, Acsl5, Actr2, Adam12, Adam9, Adcy1, Adi1, Adk, Aftph, Ahctf1, Ahi1, Ak3, Alcam, Alg5, Alg8, Alkbh8, Anapc4, Ankef1, Ano1, Ano3,
Ano7, Anp32a, Anp32b, Anxa9, Ap1ar, Ap1s2, Ap3s1, Api5, APOBEC3H, Arcn1, Arf4, Arhgap21, Arhgap31, Arhgef5, Arl1, Arl13b, Arl5a, Arl6ip6, Arpc5, Arpc5l, Arrdc4, Asah1, Asah2, Asf1a, Atic,
Atl2, Atp2a2, Atp4a, Atp5mc3, Atp5pf, Atp6ap2, Aunip, B3gat1, Bag1, Bag4, Basp1, Bbs5, Bcap29, Bcap31, Blmh, Bltp3a, Bmpr1a, Bnip2, Bpnt2, Brix1, Btbd1, Btf3, Bud31, Bzw1, C1qbp,
Cab39, Cacybp, Calr, Cand1, Canx, Carhsp1, Ccar1, Ccdc122, Ccdc127, Ccdc174, Ccdc43, Ccdc47, Ccdc50, Ccdc63, Ccne2, Ccnt1, Cct4, Cct6a, Cct8, Cd109, Cd38, Cd86, Cdc123, Cdc23, Cdc27,
Cdc50a, Cdkl2, Cdv3, Cela1, Cemip2, Cenpq, Cep170, Cep290, Cep43, Cep83, Cep85l, Cept1, Cfap54, Cfdp1, Chchd1, Ciao2a, Cibar1, Cinp, Cited2, Clasp1, Clcn3, Cldnd1, Clns1a, Cmpk1, Cnep1r1,
Cnot11, Ccr4, Cnot7, Cobll1, Copb1, Cops2, Coq10b, Cpne3, Cpox, Cpsf2, Cpsf3, Crem, Crk, Crls1, Crybg3, Cse1l, Csnk1a1, Csnk1g3, Cstf3, Ctnnd1, Ctps1, Ctsc, Cul1, Cul2, Cul4a,
Cul5, Cwc15, Cwc22, Cwc27, Cyb5b, Cyp19a1, Cyp20a1, Cysltr1, Dab2, Dbf4, Dbr1, Dcaf12, Dcun1d5, Ddb1, Ddx1, Ddx10, Ddx20, Ddx3x, Ddx42, Dis3, Dkc1, Dlat, Dnaaf2, Dnajc10, Dnajc2,
Dnajc21, Dnajc8, Dnase1l1, Dnm1l, Dstn, Dut, Dynll2, Dynlt3, E2f3, Echdc1, Edem1, Efl1, Ehd4, Eif1ax, Eif2a, Eif2ak4, Eif2b1, Eif2s1, Eif2s2, EIF2S3, Eif3a, Eif3j1, Eif3l, Eif3m, Eif4e,
Eif4enif1, Eif5b, Ell2, Eloc, Emc7, Eny2, Eprs1, Epx, Erlin1, Ero1a, Erp44, Esf1, Espnl, Etaa1, Etf1, Etfa, Etfdh, Etv1, Evi5, Exo1, Exosc3, Extl2, F2rl2, Fam111a, Fam171a1,
Fam177a, Fam185a, Fam72a, Fam91a1, Fam98a, Fancb, Farsb, Fbxo3, Fbxo30, Fbxo33, Fdx1, Fem1b, Fez2, Fgf2, Fgfr1op2, Fip1l1, Fkbp1b, Fkbp3, G3bp2, G6pdx, Gabarapl1, Galk2, Galm, Galnt7, Gap43,
Gars1, Gcnt1, Gemin2, Gemin6, Gfm1, Gipc3, Gja1, Glo1, Gls2, Cycs, Gmps, Gnpnat1, Gnptab, Golga7, Gpd2, Gpr15, Gpr171, Gpr84, Gprin3, Gspt1, Gstcd, Gtf2e1, Gtf2e2, Gtf2f2, Gtf2h1,
Gtf3c4, Gusb, Hacd3, Hat1, Haus6, Hbs1l, Hccs, Hdac2, Hdgfl3, Hdlbp, Hecw2, Hells, Hint1, Hmgb3, Hmgcs1, Hmgn5, Hmmr, Hnrnpa2b1, Hnrnpab, Hnrnpc, Hnrnph2, Hnrnpk, Hnrnpll, Hnrnpm, Cpd,
Hook1, Hoxa3, Hsd17b7, Hsp90aa1, Hspa4, Hspa4l, Hspa5, Hspa9, Hspd1, Hypk, Iars2, Icos, Idh3a, Ier3ip1, Ift57, Ik, Il1rn, Ildr1, Impdh2, Inip, Insig2, Ints2, Ints8, Ipo7, Isy1,
Itpripl2, Katnbl1, Kctd9, Khdrbs1, Kin, Klf6, Klhl23, Klhl5, Kmt5a, Knop1, Kpnb1, Krcc1, L2hgdh, Lactb2, Lamp2, Lamtor5, Lancl3, Larp4b, Lbhd1, Lclat1, Lcp2, Ldha, Dld, Lgalsl, Lman1,
Lmbrd2, Lpgat1, Lrr1, Lrrc40, Lrrc49, Lrrc59, Lrrc7, Lsm3, Lsm5, Lsm8, Luzp1, Lyar, Magohb, Magt1, Mak16, Malsu1, Manf, Map2k4, Map3k7, Map4, Gck, Marchf5, Marchf8, Mbtd1, Mcph1,
Med30, Med7, Med8, Metap2, Mfn1, Mib1, Mis18a, Mix23, Mlf1, Mmadhc, Mob1b, Mgat2, MORC2, Morf4l2, Mospd1, Mpc1, Mphosph10, Mphosph8, Mpp2, Mro, Mrpl1, Mrpl35, Mrpl40, Mrpl49, Mrpl50,
Mrpl9, Mrps10, Mrps18c, Mrps30, Mrps33, Msantd3, Mtch2, Mtfr1, Mthfd2l, Mtpn, Mybpc2, Mycbp, Myef2, Myo1e, Myo5a, Naa15, Naa20, Nabp1, Nadk2, Nampt, Nap1l1, Ncbp2, Ncf2, Ndc1, Ndfip1,
Drg1, Ndufa9, Ndufab1, Ndufaf1, Ndufb1, Ndufb5, Ndufc1, Ndufs1, Nedd4, Nek6, Nemp1, Nfat5, Nfatc4, Nfyb, Nifk, Nipa2, Nkap, Nkrf, Nmd3, Nme7, Noa1, Nol11, Nop58, Npm1, Nptn,
Nras, Nrp2, Nt5c3, Nucb2, Nucleolin, Nudcd2, Nudt2, Nudt5, Nup133, Nup155, Nup43, Nup88, Nus1, Nvl, Obi1, Ociad1, Ogfrl1, Ola1, Opn1sw, Orc1, Orc2, Osbpl3, Osgin2, Otud6b, Pa2g4,
Pafah1b2, Paip1, Pals2, Pam16, Pcnp, Pcyox1, Pdcd10, Pdcd6, Pde12, Pde1c, Pde6d, Pde7a, Pdia3, Pdk3, Pdss1, Pdxdc1, Pet100, Pex3, Pigf, Pgk1, Phf6, Phlpp2, Pi4k2b, Pigg, Pigk,
Pin4, Plaa, Plek, Plgrkt, Plin2, Plod2, Plpp5, Plxdc2, Pnn, Pno1, Pola2, Pole3, Polr2g, Polr2k, Pop4, Ppa2, Ppat, Ppfia2, Ppfibp1, Pphln1, Ppid, Ppil3, Ppp1r14c, Ppp1r3d, Ppp2ca,
Ppp2r2d, Ppp3r1, Ppp4r2, Ppwd1, Prdm5, Prdx1, Prelid3b, Prep, Prkar1a, Prpf38a, Prpf40a, Prps1, Psat1, Psma1, Psma2, Psma4, Psmc1, Psmc2, Psmc6, Psmd1, Psmd12, Psmd14, Psmd6, Psmd7, Psmg1,
Ptcd3, Ptdss1, Ptges3, Ptges3l, Pus10, Rab18, Rab1a, Rab5a, Rab7, Rabggtb, Rac1, Rad17, Rad23b, Rala, Ranbp1, Rap1b, Rars1, Rasgef1b, Rassf8, Rbm27, Rbm28, Rbm7, Rbm8a, Rdh11, Rdx,
Rer1, Rev1, Rgs17, Rgs9, Rhno1, Ric1, Rida, Riok2, Rlig1, Rnf115, Rnf168, Rnf7, Rnft1, Rnmt, Rnpep, Rock2, Rpf1, Rpf2, Rpl22l1, Rpl27a, Rpp14, Rpp30, Rps27l, Rps6kb1, Rragc,
Rrn3, Rrp8, Rsl1d1, Rtn3, Rtn4, Rtn4ip1, Rtp4, Rtraf, Rwdd1, Rxylt1, Ryk, Sacm1l, Sanbr, Sar1b, Sarnp, Scamp1, Scpep1, Sdhd, Sec11a, Sec11c, Selenof, Selenoh, Selenok, Sem1, Senp5,
Sephs2, Septin2, Serp1, Sestd1, Set, Setd3, Setdb1, Wbp4, Sf3b6, Spp1, Sh2d1a, Sh3bgrl, Shoc2, Sinhcaf, Ska3, Skic8, Skp1, Slc12a2, Slc16a1, Slc25a13, Slc25a15, Slc25a3, Slc25a4, Slc31a1, Slc35a3,
Slc39a6, Slc71a2, Slc7a11, Slco3a1, Slmap, Smarca5, Smndc1, Sms, Snapc1, Snf8, Snrnp40, Snrpa1, Snrpb2, Snrpd1, Snu13, Snw1, Snx16, Snx25, Snx5, Snx6, Sod1, Sod2, Spire1, Spns2, Spryd7,
Sptssa, Spty2d1, Sqle, Srek1ip1, Srgn, Sri, Srp19, Srp9, Srsf1, Srsf10, Srsf3, Ssb, Ssr1, Ssr3, Ssrp1, St13, Stag2, Stap1, Stard3nl, Stard8, Stat1, Steep1, Stk39, Strap, Stt3a,
Stx12, Stx3, Sub1, Sugt1, Sumo1, Supt16, Suv39h1, Suv39h2, Syncrip, Taf1d, Taf2, Tbca, Tcea1, Tcerg1, Tcp1, Tdp2, Tent2, Tes, Tex30, Tfam, Tfb2m, Tfdp2, Tfg, Tfrc, Thap12,
Thoc7, Tigit, Timcc, Timm29, Tjp2, Tlk2, Tln2, Tlnrd1, Tlr2, Tm9sf2, Tm9sf3, Tmed2, Tmeff2, Tmem165, Tmem18, Tmem184c, Tmem255a, Tmem33, Tmem63c, Tmem69, Tmem97, Tmf1, Tmx3, Tnfrsf11b, Tnpo3,
Tns4, Togaram1, Tomm22, Tomm70a, Top1, Topors, Tra2a, Tra2b, Trappc13, Trim44, Trip13, Trmt11, Trmt1l, Trnt1, Tslp, Tsn, Tspan6, Ttc33, Tvp23b, Twf1, Txndc17, Txndc9, Txnl1, U2af1, Uap1,
Uba2, Uba3, Ube2g1, Ube2n, Uchl5, Uevld, Ufm1, Ugdh, Umps, Uqcrfs1, Urb2, Usp14, Usp15, Usp39, Utp11, Utp18, Utp6, Vbp1, Vcl, Vcp, Vdac1, Vdac2, Vdac3, Vkorc1l1, Vma12,
Vmp1, Wbp11, Wdpcp, Wdr75, Wipf1, Xk, Yars2, Ybx1, Yipf4, Yme1l1, Ythdf2, Ywhab, Ywhae, Yy1, Zbtb18, Zc3h15, Zcrb1, Zdhhc13, Zdhhc2, Zdhhc6, Zfp106, Zfp318, Zfp422, Zfp473, Zfp518b,
Zfp800, Zfr, Zmat2, Zmpste24, ZNF35, Zscan12

Down-regulated or lower (646):
Abca2, Abca7, Abcc5, Abhd8, Abi3, Abl1, Acad10, Acap1, Acap3, Acin1, Acrbp, Actr5, Adamts10, Adar, Adck1, Adgre5, Adgrl1, Afap1, Agap2, Agbl5, Ager, Ago1, Ago2, Agpat3, Agrn,
Ahdc1, Ak8, Akt2, Aldh16a1, Aldoc, Alg2, Alkbh4, Alkbh6, Alpk3, Amigo2, Amz1, Ankrd24, Anks1, Antkmt, Anxa11, Ap1b1, Ap1g2, Ap1m1, Ap3d1, Ap5b1, Ap5s1, Ap5z1, Apbb3, Arap1, Por,
Arhgap17, Arhgap27, Arhgap29, Arhgap45, Arhgef1, Arhgef11, Arhgef18, Arhgef7, Arid1a, Arid1b, Arid3b, Arrdc1, Aspscr1, Asxl1, Atf7, Atp13a2, Atp1a1, Atp2a3, Atxn2, Atxn2l, AU040320, Aurkaip1, Bacc1, Baz2a, Bcl9,
Bcl9l, Bicdl1, Bicra, Bin1, Bin2, BOLA2B, Brat1, Brip1, Brme1, Brpf3, Btbd2, Btbd9, Cacfd1, Cacnb1, Cant1, Capn1, Card11, Carmil2, Casp9, Cbx2, Ccdc167, Ccdc81, Ccm2, Ccr7, Cd27,
Cdc42se2, Cdh13, Cdh24, Cdipt, Cdk2ap2, Celf6, Celsr1, Celsr2, Cep131, Cerk, Cfp, Chchd10, Chd3, Chmp1a, Ciao2b, Cic, Clcn7, Clic3, Clip2, Clstn1, Cnn2, Col20a1, Col7a1, Cope, Cops7a,
Coq8a, Coro1a, Cotl1, Cpsf1, Crtc3, Cry2, Csk, Csnk1g2, Ctdp1, Ctdsp1, Ctnnbl1, Cul9, Cxxc1, Cybc1, Cyth1, Cyth4, Dbp, Dcaf11, Dcaf15, Dcdc2b, Dcp1b, Dcun1d4, Ddr1, Dele1, Dennd1a,
Dgkq, Dhodh, Dhx30, Dhx34, Disp1, Dnaaf5, Dnah17, Dnajc4, Dnal4, Dnm2, Dock8, Dop1b, Dpf2, Drap1, Dyrk1b, Dzank1, E4f1, Ecm1, Eef2k, Eefsec, Elf2, Emc1, Emid1, Eml3, Endov,
Entrep3, Epb41l1, Epcam, Ephb6, Ercc4, Eri3, Ermap, Ets2, Eya3, Fam117a, Fam149b, Fam168a, Fam193a, Fam50a, Fau, Fbrsl1, Fbxl8, Fbxw4, Fchsd1, Fhip2a, Fhip2b, Fhod1, Fkbp15, Fkbp8, Flywch1,
Foxj2, Foxk1, Foxp2, Foxp3, Frat1, Frs2, FTL, Fto, Fut2, Gabrr2, Galk1, Galnt10, Galnt2, Gba2, Gclc, Gfod2, Gga1, Gga3, Gipc1, Glmp, Gltp, Gmeb2, Gmip, Gnb1l, Gns,
Gpaa1, Gpat2, Gprasp2, Gps2, Gpsm1, Gramd4, Grin3a, Grk6, Grm4, Gse1, Gsn, Gtpbp2, H3c13, H6pd, Hcfc1r1, Hcst, Hdac11, Heatr5b, Hectd4, Helz2, Hid1, Hif1an, Hsdl1, Ifitm10, Ifnar1,
Igsf8, Il10ra, Il27ra, Il4ra, Impdh1, Inafm1, Insl3, Irak3, Irf3, Itgb2, Bri3, Itpkb, Jag2, Jak3, Kat2a, Katnip, Kcnab2, Kcnh2, Elk1, Kcnip4, Kcnn4, Kdm4b, Kdm6b, Kif21b, Kif7,
Kifc3, Klc3, Klc4, Klf2, Klf7, Klhl36, Kmt2b, Kmt2d, Krtcap3, Ksr2, Kxd1, L1td1, Lamtor2, Laptm5, Lck, Ldlrap1, Lef1, Lfng, Limd2, Llgl1, Lmbrd1, Lpar2, Lrch4, Lrp10, Lrrc61, Ltb,
Mad2l2, Maf1, Man2b2, Map4k3, Mark2, Mast3, Matk, Mau2, Mbd6, Mcrip1, Mcrs1, Med15, Mef2d, Meis3, Mfsd11, Mllt6, Mlxip, Mmp9, Mnt, Mocs1, Mroh1, Mrpl4, Mrtfa, Psap, Mtfr1l,
Mxd4, Myh9, Mylip, Myo18b, Naglu, Naxe, Nbeal2, Nckap5l, Ncmap, Ncoa2, Ncoa3, Ndrg1, Ndufa7, Neurod6, Nod1, Notch3, Npas4, Npc2, Ntn5, Nudt16l1, Numa1, Id3, Osbpl5, Osbpl7, Otud3,
Pacs1, Pacs2, Pacsin1, Pbx2, Pcbp4, Pcif1, Pcnt, Pcolce, Pcsk7, Pde4a, Pdk2, Pdxk, Pear1, Pelo, Per1, Per2, Pgap6, Phc1, Phf1, Phf12, Phpt1, Pias3, Pigq, Pigt, Pigv,
Pik3cd, Pink1, Pip4k2b, Pip5k1c, Pitpnm2, Pja1, Pkn1, Pla2g4d, Pld3, Plekhg2, Plekhn1, Plk5, Plod1, Pnkp, Pnpla6, Pnrc1, Pogz, Pold1, Polm, Polr2i, Ppdpf, Ppp1r12c, Ppp1r13b, Ppp1r18, Ppp1r1b,
Ppp6r1, Ppp6r2, Prdm11, Prex1, Prickle3, Prkab1, Prkca, Prkcz, Pkd1, Prpf40b, Prr12, Prrc2b, Prrt1, Prrt3, Psd2, Ptpdc1, Ptpn6, Pum1, Qprt, Qtgal, R3hdm4, Rab11b, Rab11fip3, Rab4a, Rab4b,
Rad23a, Ralgps1, Rapgef1, Rara, Rasa3, Rasgrp2, Rassf2, Rassf5, Rbm10, Rbm38, Rbm4, Rere, Rex1bd, Rfx1, Rgl2, Rgp1, Rgs14, Rgs3, Rhbdd2, Rin3, Ripor1, Ripor2, Rnf123, Rnf126, Zfp36,
Rnf166, Rnf167, Rnf41, Rnf44, Rpl14, Rpl18a, Rps14, Rps16, Rps27a, Rps28, Rps29, Rps5, Rps6ka2, Rps6ka4, Rps7, Rybp, S1pr4, Sarm1, Satb1, Saxo4, Sbf1, Sbsn, Scap, Scrn2, Sdc3,
Sec31b, Selenow, Sell, Selplg, Serf2, Sergef, Sertad2, Sfxn3, Sgms1, Sgsh, Sh2d2a, Sh2d3c, Sh3bp1, Sh3gl1, Sh3pxd2a, Shfl, Shisa5, Shkbp1, Shpk, Sidt2, Sipa1l1, Ski, Skic2, Slc14a1, Slc17a9, Slc18a1,
Slc25a30, Slc25a45, Slc26a6, Slc39a13, Slc39a3, Slc48a1, Slc9a1, Slc9a8, Smap2, Smarcc2, Smim1, Smpd2, Smurf1, Snd1, Snx29, Spaca5, Spata2l, Spg11, Sphk2, Spock2, Spsb1, Srcap, Srebf2, Srf, Ssbp4,
Ssh1, St6gal1, Stard3, Stk10, Stk40, Stx4a, Sun2, Sympk, Sys1, Syt5, Szt2, Tacc1, Taf10, Taf8, Taok2, Tapbp, Tbc1d10c, Tbc1d22a, Tbc1d22b, Tbc1d5, Tbx22, Tbxa2r, Tcof1, Tecpr1, Tet3,
Tfap2b, Tfeb, Tgfbr3l, Them6, Tjap1, Tk2, Tle3, Tle5, Tln1, Tmc8, Tmco6, Tmem131l, Tmem191, Tmem268, Tmem63a, Tmem64, Tmem8b, Tmem94, Tmub1, Tnfrsf14, Tnfrsf1b, Tnnt3, Tnrc6c, Tom1, Tom1l2,
Top3b, Tpcn2, Traf3, Traf7, Trim14, Trim26, Trim41, Trim62, Trim8, Trip6, Trp53i11, Tsc2, Tsc22d1, Tsr3, Tssk6, Ttll1, Tubgcp6, Twf2, Tyro3, Uba7, Ube3b, Ubxn11, Unc5a, Ung, Usb1,
Use1, Usp35, Vasn, Vasp, Vipr1, Vps28, Vps9d1, Vsir, Wbp1, Wdr45, Wdtc1, Wfs1, Whrn, Xab2, Xrcc3, Xylt2, Yju2b, Ypel3, Zap70, Zbtb4, Zdhhc8, Zer1, Zfand2b, Zfand3, Zfhx2,
Zfp14, Zfp281, Zfp319, Zfp335, Zfp414, Zfp523, Zfp579, Zfp628, Zfp710, Zfp775, Zfyve19, Zfyve26, ZNF169, ZNF236, ZNF646, Znfx1, Sp2, Zscan18, Zswim8
